# GSE165647_0_v_7_cry2_mouse

Organism: Mus musculus (genes given as human orthologs)
Source: Harmonizome dataset RummaGEO Gene Perturbation Signatures
Set type: gene perturbation
Association: gene-gene perturbation associations by differential expression of genes across RNA-seq samples from NCBI GEO
Measurement: gene expression by RNA-seq

sample empty vector control low density âx80x93 biological replicate mefs /variation stable overexpression c myc 150 cells/well mouse embryonic fibroblasts vs sample cry2 d325h high density âx80x93 biological replicate mefs /variation stable overexpression c myc 500 cells/well mouse embryonic fibroblasts (RummaGEO, )

Increased expression (21):
CLYBL, TLE5, BLOC1S1, DNAL4, LYPD5, GPS2, BRK1, DNPEP, TCTN2, AKR1A1, MTA2, FLOT1, KLHL25, PITX2, MEP1A, GALM, TRIP10, CRYZ, LAX1, RASL11A, DXO

Decreased expression (19):
- SLC12A4 (solute carrier family 12 member 4)
- GSE1 (Gse1 coiled-coil protein)
- CDC37L1 (cell division cycle 37 like 1, HSP90 cochaperone)
- UGGT2 (UDP-glucose glycoprotein glucosyltransferase 2)
- CEP76 (centrosomal protein 76)
- FOXN2 (forkhead box N2)
- HOMER1 (homer scaffold protein 1)
- FIBCD1 (fibrinogen C domain containing 1)
- ASB1 (ankyrin repeat and SOCS box containing 1)
- DNAJC25 (DnaJ heat shock protein family (Hsp40) member C25)
- SIPA1L3 (signal induced proliferation associated 1 like 3)
- GOSR2 (golgi SNAP receptor complex member 2)
- ASCC2 (activating signal cointegrator 1 complex subunit 2)
- TRIM54 (tripartite motif containing 54)
- MAP9 (microtubule associated protein 9)
- MLYCD (malonyl-CoA decarboxylase)
- YAE1 (YAE1 maturation factor of ABCE1)
- MAP3K6 (mitogen-activated protein kinase kinase kinase 6)
- LRP1B (LDL receptor related protein 1B)

Study: GSE165647
Link: https://rummageo.com/term-search?q=GSE165647
